Organism: Rattus norvegicus
Source: Enrichr library DrugMatrix
Set type: genes differentially expressed in rat or human cells and tissues after a compound
Resource: https://ntp.niehs.nih.gov/drugmatrix/

Up-regulated or higher (312):
Jchain, Minpp1, Col1a1, Alox15, Resf1, Diaph1, Acyp1, Zc3h15-ps3, Son, Slc40a1, Tmem176a, Nlgn2, C2, Tbca, Hrg, Rpp30, Lage3, Wbp2, Pdlim1, Sumo3, Dnajc9, Gadd45a, Ccl6, Ctnnal1, Gars1,
RBMXRT, Id3, Plcg1, Steap3, Prg2, Rmdn3, Sparc, Hdac1, Sdf4, Acaa2, Esd, Pacc1, Cops6, Prim1, Mgmt, Cela1, Fgf9, Gpnmb, Nfe2, Fam76a, Swi5, Wscd1, Dazap1, Cycs, Gstp1,
Septin5, Psmc2, Cmss1, Clic2, Prc1, Kars1, Abcb10, Ebf3, Aldh18a1, Gata1, Smap2, Echdc1, Atad2, Emc3, H2az2, Immt, Cdh1, Ewsr1, Abcb6, Ctla2a, Tmem14c, Vps51, Rbm3, Eif2s1, Tpm2,
Fads1, Cic, Fermt3, Dennd5a, HIAT1, Psmb4, Alas2, Atp5mc3, Anp32e, Mybl2, Dohh, Adsl, Kgd4, Rpl23, Cavin2, Sert1, Nup107, Tent4b, Col6a3, Usp7, Mmp2, Anapc11, Eif5, Nup93, Rasa3,
Ppp1r21, Irf7, Asns, Ssr2, Tmem256, Adora3, Gja1, Cma1, Clta, Tarbp2, Slc39a8, Dync1li2, Mrpl21, Mier1, Hemgn, Isca1, Bcas2, Rnf10, Tacr1, Atp5mc1, Als2cl, Rexo2, Mrfap1, Tardbp, Creg1,
Lyl1, Pcolce, HIST1H4B, Ppp1r9b, Smim8, Btbd1, Nmnat3, Cxcl12, Psma5, Top1, Rpsa, Fbl, Pyroxd2, Lzts2, Oas1k, Ndufa5, Mrps30, Ywhah, Gclm, Ca3, Tcp1, Mrpl53, Atp5f1c, Cavin3, Col4a1,
Rps19, Mki67, Rpl6, Tjap1, Tubb4b, Rhot1, Rnf187, Tjp2, H1f0, Igfbp5, Rpl10a, Ddx42, Ran, Hk1, Ubr7, Rbm8a, Hnrnpf, Gspt1, Sf3b3, LOC682398, Psme3, Vwf, Fn3k, Fam89b, Ndufb8,
Srd5a3, Hmgb2, Vcam1, Ccng1, Eif3a, Ddx1, Srrm2, Snrnp200, Ccni, Npm1, Lgals3bp, Tmpo, Pitrm1, Mrps12, Gclc, Pola1, Pecr, Cltc, Spp1, Hmgn1, Hspe1, Pdia3, Exosc7, Prph, Fam111a,
Tceal8, Kel, Serping1, Lig1, Rhoc, Atp5f1d, Psma4, Taldo1, Dnd1, Nfe2l2, Npy, Cad, Rb1, Dhrs1, Micos10, Glul, Nedd4, Mknk1, Ca2, Glod5, Ctse, Gp5, Srsf5, Cd74, Nipsnap3a,
RT1-Da, Dnase1l3, Prps1, Rbbp7, Ddx27, Alad, Kifc1, Pom121, Pts, Cdkn1a, Cdc42ep3, RGD1563521, Selenop, Fhl1, Hprt1, Sod2, Dnmt1, Rrm1, Net1, Prkar2a, Selenof, Fgl2, C1qc, Ptpa, Mrps11,
Tfrc, Popdc2, Picalm, Tln1, Fabp4, Tsc22d1, Zfp36l1, Khk, Pcbp1, Chordc1, Psma1, Sdcbp, Atp5f1a, Tspan12, Fbxo7, Hmox1, Hmgb1, Ybx3, C1qa, Mcm4, Txnip, Gypc, Ccdc47, C1qb, Slc20a1,
Mif, Rgs12, Mrps5, Psmb7, Prmt2ip, Smox, Uhrf2, Canx, Fcna, Hmbs, Rps6, Jagn1, Isg20l1, Etf1, Zbtb7a, Mrps35, Rad23b, Xpo1, Nxt1, Abcf2, Ankmy2, Zfp36l2, Tns1, Uqcrh, Mcm5,
Lsm14a, Sfr1, Ptpn11, Ddx6, Ncapd2, Cbln2, Hmga2, Tpm4, Eif5b-ps1, Tacc3, Chd4, Akt2

Down-regulated or lower (288):
Ranbp9, Timm23, Vps25, Ppp1cc, Grk2, Lamp1, Adgre5, Urod, Itm2c, Chst12, Psenen, Jtb, Kansl2, Fbxo9, Cmtm7, Wtap, Unc93b1, Rassf5, Dennd4b, Cdca8, Pgam1, Plbd1, Cotl1, Cnp, Mat2b,
Cpne3, Thada, Hip1r, Chaf1a, Fen1, Mmp9, Gadd45gip1, Limd2, Stt3b, Furin, Rere, Polr1h, Mmp14, Tpt1, Gpsm3, Cdc42, Cbfb, Cybc1, Wdr45, Cdc50a, Il16, Coro7, Tmem50a, Tomm22, Git2,
Fech, Fth1, Gbe1, Pnp, Ppp1r18, Use1, Capg, Prelid1, Cenpt, Ip6k1, Rpl13a, Ube2z, Cggbp1, Fem1b, Rhoa, Hmgn3, Cdkn2c, Lmo4, Rps11, Ptpn6, Npc2, Arhgap45, Babam2, Rgs19, Lgals3,
Usp38, Arrb2, Tyrobp, Rsad2, Rnpep, Tmcc2, Rpl32, Rps15, Ceacam1, Vps36, Ap1s2, Ppp1r13b, Ucp2, Sdf2l1, Septin1, Stap1, Mpnd, Spcs3, Oser1, Cops4, Babam1, Tmed10, Lig4, Ptpn18, Sptbn1,
Calm2, Ythdf1, Smad5, Ubl3, Fcnb, Ckap5, Cd47, Selenoh, Usp3, Arl5c, Cox7a2l, Ldha, Ppp2r5c, Emb, Alox5ap, Erp29, Gsta2, Stmn1, Ostf1, Sae1, Ndel1, Churc1, Mkrn1, Tmed9, Sub1,
Tmem11, Zfp36, Hck, Serp1, Zfx, Ncaph2, Syk, Rps3a, Mgst1, Zfand6, Pan3, Atp6ap2, C1h11orf58, Plac8, Cd37, Tmem43, Urah, Phospho1, Msrb1, Gabpb1, Ap2m1, Pgk1, Stk10, Bst1, Incenp,
Rps10, Cib1, Stx5, Clk4, Coxfa4l3, B3GNT1, Bpgm, Pgls, Tuba1b, Cpsf1, Nnt, Prr13, Fmnl1, Polr2g, Macroh2a1, LOC685548, Dram2, Chd3, Atp6v1a, Ypel4, Cbll1, Utp3, Atp5mc2, Lcn2, Rack1,
Mpp1, Stk38, LOC366772, Pfdn5, Ethe1, Ubxn6, Cd14, Snx3, Rfc1, Rpl12, Pkib, Mfn2, Abtb1, Tnfsf13, Tmem263, Cdip1, Rps8, Tor1aip1, Eif3h, Dstn, Atp6v0b, Dynll1, Mvk, Cfl1, S100a4,
Hnrnpm, Zranb2, Ube2b, Ppp2r1b, Rhog, Casp2, Cnot8, Rpl10, Cxxc5, Racgap1, Msl2, Polr2f, Cnot2, Rps17, Ncbp1, Dalrd3, Kmt5a, Osbpl9, Dpp4, Smim14, Papolb, Flna, Itpa, Dock8, Ggh,
Arhgdib, Gda, Sit1, Vim, Fbh1, Lsp1, H2ax, Ypel3, Lcp1, Rtl8a, Papss1, Cops9, Septin9, Tubb5, Pik3cd, Haus4, Rnaset2, Copz1, Glcci1, Nkg7, Uso1, Cert1, Lyz2, Atp2b1, Psma6,
Anxa1, Lypla2, Kmt5c, Pklr, Pabir1, Ibsp, Xpo7, Lrg1, Ube2r2, Snx5, Cr1l, Hp, Blk, Ptp4a3, Gmfg, Laptm4b, Gtf2b, Pglyrp1, Ebf1, Cln6, Clns1a, Hopx, Mrps23, Bri3, Calm3,
Srgn, Bloc1s2, Cdv3l1, Arhgef18, Tk1, Icam2, Elovl1, Tspan8, Cd63, Sh3bgrl3, Gripap1, Map4k2, Cox5a

Gene set: 5-Fluoro-2'-Deoxyuridine-54 mg/kg in Saline-Rat-Bone marrow-3d
